# GSE165122 0 V 1 METFORMIN MOUSE

Organism: Mus musculus
Source: Enrichr library RummaGEO DrugPerturbations 2025
Set type: genes differentially expressed after treatment with a drug or compound
Resource: https://rummageo.com/

Up-regulated or higher (808):
Lrrc75a Tma7 Adgrl2 Btbd1 Fgl2 Tspan31 Btc Gml Pde6d Psmd11 Ddah2 Eci2 Psap Slc4a4 Lonp2 Slc20a1 Pfkm Igsf23 Abcc5 Kdelr1 Morf4l1 Srxn1 Eif2s2 Pkn1 Clic4
Pold2 Clptm1l Phospho1 Reep5 Eif3e Dlat Creb3l1 Hbegf Arf6 Unc93b1 Slc39a4 Mkln1 Acap2 Prkaca Usp39 Tnfaip2 Il1rn Thap1 Slc26a1 Tnfrsf1a Calml4 Lsm12 Tecr Sec61a2 Dgat2
Rab3d Efna3 Adm Cd55 Steap3 Wbp2 Psma3 Xpo1 Plekha2 Naga Tubb2a Sra1 Hsd17b10 Sh3bp5 Lrrfip2 Mal2 Carhsp1 Mrpl24 Uchl3 Abhd12 Snx3 Eif4b Tceal9 Pafah1b1 Ppie
Sri Capza2 Mapk3 Bcl2l1 Snx9 Agpat4 Nmt2 Ehd1 Gnas Hmgcs1 Ppp3ca Dhrs1 Fastk Ubqln1 Gba1 Reps1 Adam15 Gdf15 Prkar2b Syngr1 Rab15 Epb41l4b Usp22 Rmc1 Ube2r2
Ptrh1 Ttl Ptgr1 Fgfbp1 Atp6v1g1 Lgmn Ptgs2 Atp6v0a1 CKMT1B Mthfd2 Btbd2 Ddx50 Gab2 Lhfpl2 Grhl3 Sema7a Atxn10 M6pr Kars1 Setd7 Ybx1 Abhd12b Trappc9 Fdft1 Septin5
Slc67a2 Pkn2 Ap3s1 Ano10 Ap2a2 Syt16 Rab14 Cstb Aurkaip1 Ube2j2 Dstn Fuca2 Arhgap18 Dalrd3 Gtpbp4 Edn1 Pak4 Fth1 Appbp2 Mien1 Tm2d1 Metrnl Lamtor2 Fam107b Zbtb32
Gsk3a Mtor Rhbdl2 Ints11 Rad51b Ctbp2 Rab11a Tmem184b Enpp5 Pla2g4a Ass1 Calm1 Mtpn Zyx Taf1d Gpd2 Sorbs1 St13 Rab8b Mtmr11 Vdac2 Glmp Pitpna Fabp5 Rtn3
Pmaip1 Uqcrc1 Cotl1 Uhrf2 Nckap1 Tspan1 Ifi30 Grn Echs1 Orc4 Aldh1b1 Adap1 Rpl7 Comt Plscr3 Fam53b Klc2 Itgb1 Fosl2 Nudt2 Klf3 Mgat5 Gsr Atp6v0b Mrps5
Arnt Acss2 Ift52 Fgf15 Sars1 Rdh11 Wnt7a Mtfr1l Npc2 Psma6 Mgat4b Agr2 Wwp2 Nr1d1 Rnh1 Scamp5 Agpat3 Bmp8b DYNLT2 G6pdx Myadm Cab39l Spns2 Akirin2 Rcan3
Zdhhc1 Pak1ip1 Spag7 Nadk Cct2 FTL Lactb2 Mettl22 Gpr137 Dnm1l Kpnb1 Gnai2 Pmvk Mindy3 Fam171a1 Zfp467 Wdr1 Vill Hopx Aldh1l1 Gipc2 Smim30 Capn5 Hmgcr Bdh1
Stoml2 Tent5b Ssh1 Sik3 Rsrp1 CIST1 Rala Adprh Gch1 Sgms2 Asns Selenoo Gpt Slc18a1 Ralgps2 Ankrd9 Klf6 Farsb Slc17a5 Vapa Ciao2b Cd9 Perp Klf7 Slc9a2
Uap1 Slc1a4 Sema3c Yif1b Trex2 Podxl Wwp1 Casp7 Gtpbp2 Adipor1 Sf3b1 Plk3 Rhod Smurf1 Tspan2 Tmed4 Lgalsl Flot1 Ift25 Hexa Ctnna1 Csde1 Efnb1 Snrpn Tgfb1
Cldnd1 Morc4 Fut8 Pfdn4 Mpzl2 Ctc1 Mib2 Anxa5 Acp1 Rpl22l1 Itga6 Oaf Rnf141 Zfp36 Psmd1 Ly6e Prex1 Adora2b Rbms2 Niban2 Ptk2 Mrpl16 Stom Mmaa Cog4 Setd3
Zdhhc18 Tmem63a Trim15 Nup188 Spire2 Rusc2 Ogdh Txnrd1 Casp3 Ybx3 Zcchc9 Artn Got1 Dlg3 Arln Capns1 Praf2 Atp6v1e1 Grk2 Areg Esd Srebf2 Pmpcb Kmt5a Mrpl53
Cpe Erp44 Dap Shisa5 Cyld Atp8b1 Ildr1 Bace2 Ccng2 Psmd2 Micu1 Nmt1 Adcy9 Gstt1 Nfe2l3 Sox13 Ppp1r2 Ap3m1 Tmem183a Insig2 Entpd3 Tcim Plekha8 Nit1 Fdps
Gnb1 Pcnp Ptdss2 Tmem171 Zfp143 Dglucy Ppp1cb Trp53inp2 Cdk16 Tpm1 Cyrib Cfl1 Tcf25 Cd151 Ldhd Slc66a3 Gng12 Tgfbr2 Chchd3 Slc25a39 Calr Creb5 Tmc4 Rragd Ap2b1
Nup88 Prss22 Ppp2r2a Sbf2 Sirt7 Trpm5 Nbdy Hagh Tgm2 Tor3a Anxa11 Ctsh Chmp2a Rras Map2k3 Mall Abcc1 Npepps Slc31a1 Ano9 Pgm1 Dera Tomm40l Rnpep Bri3bp
Fam120a Tmem245 Rheb Rab9 Paqr5 Slc7a11 Dync1i2 Pnpla2 Atp6v0c Tm2d2 Wdfy1 Hsd3b7 Ctsl Cmas Cryl1 Pnp Prr5 Hif1a Ppp2r1a Ctdnep1 Serpine1 Sh3bp4 Ca2 Chmp3 Tmem45b
Icosl Cycs Kcnk1 Ywhae Cct8 Nsdhl Mrpl15 B4galt3 Eml2 Tmem139 Kxd1 Slc50a1 Grina Zg16 Btf3 Ext2 Ms4a18 Faf1 Zdhhc20 Manba Tnfaip8 Me1 Myzap Snupn Srf
Lonp1 Acadl Tagln2 Igsf8 Stambpl1 Arpc2 Slc44a2 Neurl1a Entpd2 Pfdn2 Cs Ola1 Capn2 Kctd13 Calm3 Cdc42 Plpp5 Gdi2 P2rx2 Ugcg Mbnl2 Blnk Cd81 Cyb5r3 Rmdn3
Rad23a Gcg Dcaf15 Slc67a1 Mkrn2 Actr2 Ddx47 Mpi Prkca Bnip2 Itpk1 Krt23 Galnt3 Proser2 Hsp90aa1 Tmem97 Wwtr1 Pi4k2a Prmt7 Plaur Hmga1 Zfp91 Myo1c Cldn23 Gsk3b
Gnb5 Pard6b Fkbp3 Pdcd2l Psca Rnf181 Cd44 Rexo2 Mcu Acta1 Rab5c Cul2 Slc2a1 Ahcyl1 Plagl1 Arpc3 Surf1 Thra Armc8 Cyp2e1 Mapkapk2 Qsox1 Gcnt1 Snrnp48 Nek6
Sdc1 Scarb2 Cars1 Gabarapl1 Tmem123 Slc35e4 Pim3 D630045J12Rik Trim29 Maea B3gnt7 Rpl4 Slc44a1 Tspo Tmc7 Stxbp6 Pals2 Metrn Slc6a8 Mpzl3 Tpsg1 Ndfip1 Pea15a Taldo1 Insig1
Prune1 Gabpb1 Acot7 Bcap31 Arl6ip1 Eef1g Chn2 Inpp5a Rab11fip1 KIAA0930 Ly6d Srp14 Fars2 Ccnd3 Arpc5l Ilrun St3gal1 Scmh1 Il17rc Tpd52 Sptlc2 Hibadh Mapre3 Map4 Elmo3
Ddr1 Ppp2r5c Camk2d Arhgef40 Lamp1 Tmem11 Phyh Lpar1 Ccn1 Tnfrsf21 Pls3 Uba1 Gpr137b Prss8 Emp1 Cxcl16 Spint2 Atp6v1d Mrps10 Sh3glb1 Nyap1 Gltp Eepd1 Hbs1l Ldlr
Ace Tspan13 Emp2 Trappc4 Hk1 Atp6v0d1 Elovl7 Rab3a Rtkn Cox18 Agpat1 Hmces Slc68a1 Gnl1 Enpp1 Por Chmp5 4833439L19Rik Itgb6 Vasp Cisd1 Mapre2 Gfm2 Ankrd50 Nqo1
Tmem106a Krt18 Pate4 Klhl22 Cldn4 Fhl2 Atp10b Cystm1 Coq8b Acaa2 Casp8 Anxa3 R3hdm4 Tspan3 Ermp1 Gprc5a Snx17 Lpcat4 Khsrp Fkbp4 Jak2 Arpc1a Pls1 Haus7 Epha2
Serinc2 Limk2 Sestd1 Ctsd Slc45a3 Pold4 Cln3 Chp1 Pigq Kcmf1 Gabarap Plgrkt Scyl1 Gyg1 Cct4 Riok3 Mvp Tpm4 Isca2 Plcd1 Gsn Trip10 Scpep1 Msmo1 Wwox
Pkp2 Babam2 Pfdn1 Clk3 Edem1 Yars1 Slc48a1 Psmb7 Slc25a1 Mab21l4 Actr3 Ppp2r5b Sys1 Pmpca Pdia6 Parp6 Ccni Prkra Smoc2 Cnn2 Lcorl Rpl23 Actg1 Plk2 Krt7
B2m Drap1 Guca2a Pdlim1 Gabbr1 Capzb Kcnk5 Mogat2 Cfl2 Anxa1 Syt8 Lgals9 Anxa4 Dhps Eeig2 Dnaaf5 Idh3b Aplp1 Gatad1 S100a14 Ascc3 Cbr3 Gna13 Rtn4 Hnrnpa3
Fyn Adss2 Tmem134 Stx8 Eif3m Litaf Prr13 Pparg Selenow Yif1a Fam110c Bhlhe40 Csnk1e Gadd45a Sh3yl1 Nid1 Traf7 Klhl5 Grpel2 Stk39 Slc25a30 Atp5pb Msi2 Ksr1 Uts2
Slc22a4 Tmed10 Gdi1 Vti1b Strbp Spry1 Anxa2 Sdhc Wnt4 Idh2 Pir Rabggtb Dsg3 Tbc1d1 Ephb3 Prnp Ap2m1 Anxa10 Leprotl1 Pllp Chid1 Psmb2 Uckl1 Tmsb4x Eefsec
Tbrg1 Coro1b Dusp4 Card19 Nxn Mroh1 Anpep

Down-regulated or lower (721):
Aacs, Aadac, Aar2, Aatf, Abcg8, Abtb1, Acad8, Acer2, Acin1, Acp5, Actr5, Adamts15, ADH1C, Adm2, Adsl, Ajuba, Akt1s1, Alg10, Alg5, Alpi, Amigo1, Ampd2, Anapc13, Anapc16, Ankrd54,
Anxa13, Ap1m1, Ap3d1, Ap3s2, Ap5b1, Apex1, Apoa1, Arfgap1, Arfgap2, Arhgef19, Arid5a, Arl14ep, Armc5, Armc6, Asb6, Atf4, Atf5, Atg13, Atg2a, Atg4d, Atp5mc3, Atp9b, Axin2, B3gnt3, B4galnt1,
B4galnt4, Bad, Banp, Bckdha, Bcl2l15, Bcl3, Bcl7a, Bclaf1, Bet1l, Bfar, Borcs8, Btaf1, Bud31, Cacul1, Caml, Cant1, Cbx2, Ccar2, Ccdc134, Ccdc137, Ccdc22, Ccdc47, Ccdc51, Ccdc86, Ccl25,
Ccn2, Ccnd2, Ccnf, Ccnq, Ccpg1, Cdc42ep1, Cdc42ep2, Cdc42ep4, Cdc7, Cdca5, Cdca7, Cdk4, Cdk9, Cdx2, Cebpa, Chac1, Champ1, Cherp, Chmp6, Chordc1, Chpf, Ciart, Cited2, Cldn2, Cluh,
Cnep1r1, Cnot11, Cnot12, Cnppd1, Cnpy2, Coa7, Cog8, Commd7, Commd9, Cox10, Cpsf6, Cptp, Crcp, Creb3, Cstf1, Ctdp1, Ctdsp1, Ctdspl, Cx3cl1, Cyb5r1, Cybc1, Dag1, Dbnl, Dbr1, Dcaf11,
Dctd, Ddhd2, Ddi2, Ddx10, Ddx20, Ddx21, Ddx28, Ddx31, Ddx39b, Def8, Dek, Derpc, Det1, Dexi, Dgcr8, Dhrs13, Dhx37, Dicer1, Dmac2, Dmwd, Dnajc11, Dnajc3, Dnajc7, Dolk, Dph1,
Dpm2, Dqx1, Dtx2, Dus1l, Dus3l, Dusp28, Dynll1, E2f2, E2f4, Edc4, Edn2, Egln1, Egln2, Ehd2, Ehf, Eif2b1, Eif2b4, Eif3b, Eif4ebp2, Elk4, Elmo2, Elmod3, Elof1, Emc3, Ensa,
Eny2, Ephb4, Eral1, Erbb2, Ercc2, Erf, Etfbkmt, Ewsr1, Exo5, Extl3, Faap24, Fabp1, Fabp2, Fadd, Fahd1, Fam133b, Fam13b, Fam222b, Fam234a, Fam53a, Fam53c, Fam98a, Fastkd3, Fbxl19, Fbxo22,
Fbxo31, Fbxo46, Fbxo9, Fem1a, Fen1, Fermt1, Fignl1, Fiz1, Fkrp, Fmo5, Fnta, Foxred2, Frat2, Fsaf1, Ftsj3, Fus, Fut1, G3bp1, Gas2l1, Gde1, Gemin4, Gfod2, Gga3, Ggact, Gimd1,
Glipr1, Gnb4, Gnl2, Gpat4, Gpatch3, Gpatch4, Gps2, Gramd1b, Grb7, Grhl3, Grwd1, Gtf2e1, Gtf2h3, Gtf2i, Gtf2ird2, Gtf3c5, Gtf3c6, H2ax, H2az2, H6pd, Hars2, Haus4, Hdac11, Hdhd3, Hdhd5,
Hexim1, Hgh1, Hira, Hjurp, Hmgb2, Hmgn2, Hnf4g, Hnrnpa0, Hnrnpm, Hnrnpu, Hook2, Hpdl, Hras, Hyal2, Iba57, Id2, Ier2, Ier5, Iftap, Igfbp1, Imp4, Ing1, Ing4, Ino80e, Ints14,
Ints3, Ints5, Ints7, Ip6k1, Irf2bp1, Irf3, Ist1, Itpa, Jagn1, Jmjd4, Jmjd6, Jrk, Kat8, Kbtbd2, Kcne3, Kdm4b, Rbp2, Kdm8, Keap1, Kif11, Kif23, Kifc3, Kin, Klhl18, Kmt5b,
Kri1, Krt80, Kti12, Las1l, Lbr, Leap2, Leng9, Lhpp, Lmo4, Loricrin, Lrfn4, Lrp2, Lrrc14, Lsm1, Luc7l3, Lypd8, Maco1, Maf1, Map1lc3b, Map1s, Mars2, Mat2a, Maz, Mbd1, Mbtps1,
Mcat, Mcl1, Mcm10, Mcm3, Mcm5, Mcm7, Mcur1, Med17, Med22, Mepce, Mettl14, Mettl18, Mettl3, Mgat4c, Miga2, Minpp1, Mkrn2os, Mllt1, Mllt6, Mlst8, Mob2, Mocs3, Mogs, MORC2, Mpg,
Mrm2, Mrm3, Mrpl20, Mrpl34, Mrtfa, Msln, Mthfr, Mtmr10, Mtnap1, Mtr, Mul1, Myd88, Myg1, Nasp, Nat10, Ncdn, Nceh1, Ncln, Ncoa5, Ndc1, Ndor1, Nefh, Nek8, Neurl1b, Neurl3,
Nfe2l2, Nfkbid, Nifk, Nisch, Nle1, Nme7, Nmral1, Nob1, Noc3l, Noc4l, Nol12, Myc, Nol9, Nom1, Nop2, Nop56, Nop58, Nos2, Nr0b2, Nr1h3, Nsmaf, Nt5c2, Nudt19, Nup35, Id3,
Otop3, Otulin, Ovca2, Oxnad1, Pa2g4, Panx1, Pars2, Patz1, Pbxip1, Pcbp1, Pdcd11, Pdgfb, Pdhx, Pear1, Pelp1, Pex26, Phax, Phlda3, Phospho2, Pigh, Pigr, Pik3r2, Pik3r3, Pin1, Pip5k1c,
Pithd1, Pkdcc, Plagl2, Pmm2, Pnpo, Pnrc2, Pola2, Polr1f, Polr2a, Polr2d, Polr3d, Polr3f, Ppcs, Ppih, Ppil1, Ppm1h, Ppme1, Ppp1r10, Ppp1r15b, Ppp4r1, Ppp4r3a, Ppp6r3, Pprc1, Pradc1, Prdm16,
Mbp, Prkab1, Prkag1, Prmt5, Prpf19, Prrg2, Psmd6, Ptcd1, Ptcd3, Pura, Pus3, Pycr3, Pygo2, Pym1, Rab17, Rab35, Racgap1, Ranbp3, Rassf1, Rbks, Rbm10, Rbm14, Rbm15b, Rbm4, Rbm5,
Rbm6, Rcc2, Rdh10, Rdh14, Recql5, Rela, Rflnb, Rin1, Ripk1, Rnf103, Rnf166, Rnf185, Rnf43, Rnf8, Rnpepl1, Rpl7l1, Rpp14, Rpp25, Rpp25l, Rpp38, Rps6kc1, Rrm2, Rrp12, Rrp36, Rrp7a,
Rrs1, Rsad1, Rtf2, Rundc1, Rwdd2b, Rxrb, Sac3d1, Sack1g, Sack1h, Saysd1, Sbds, Scaf4, Sco2, Sema4a, Sesn2, Sf3a2, Sf3b3, Sf3b4, Sfpq, Sgf29, Sh2b1, Sh2d4a, Sh3bp5l, Shmt1, Sigirr,
Slc10a2, Slc10a3, Slc12a9, Slc16a13, Slc22a13, Slc25a28, Slc25a38, Slc27a4, Slc35b4, Slc35e3, Slc38a2, Slc39a3, Slc39a5, Slc4a2, Slc51a, Slc66a1, Slc7a5, Smarcb1, Smarcc1, Smg5, Smg9, Smim12, Smim24, Smim31, Snrk,
Snx11, Snx19, Soat2, Sorbs2, Sphk2, Sppl2b, Sprtn, Spsb2, Srm, Srrd, Srrt, Srsf1, Srsf2, Srsf3, Srsf6, St7l, Stard5, Stc2, Stk16, Stk25, Ston2, Suds3, Sun2, Suox, Supt4a,
Supt5, Svip, Syce3, Syt12, Tacr1, Tada1, Tafazzin, Tagln, Tarbp1, Tarbp2, Tbccd1, Tcf19, Tedc1, Telo2, Terf2ip, Tesk1, Tfam, Tfap4, Tfpt, Thap12, Tigd5, Timm22, Timm9, Tlnrd1, Tm2d3,
Tm4sf20, Tmem109, Tmem115, Tmem184a, Tmem185b, Tmem190, Tmem214, Tmem62, Tmem79, Tmprss2, Tmt1b, Tnfsf9, Tob2, Tomm5, Tor1aip1, Tor1b, Tprkb, Tra2b, Traf2, Traip, Trappc14, Trib3, Trim27, Trim28, Trim35,
Trip13, Trmo, Trmt6, Trp53, Tsc22d1, Tsc22d3, Tsen54, Tsr2, Tssc4, Ttc13, Ttc22, Ttc27, Ttc33, Ttll4, Tubal3, Tug1, Tut1, Twnk, Txlna, Txnip, Tysnd1, U2af1, Ubac1, Ube2z, Ube4a,
Ubfd1, Ubiad1, Ubp1, Ubtf, Uck1, Uhrf1, Uqcc3, Urgcp, Uri1, Urm1, Uros, Usp10, Utp3, Vangl1, Vdr, Vma22, Vps37c, Vsig10, Wbp1l, Wdr4, Wdr43, Wdr45, Wdr46, Wdr5b, Wdr74,
Wdr77, Wipi2, Wwc1, Rad51, Xrcc3, Xrcc5, Xtbd1, Ybey, Yeats4, Ypel1, Ythdf1, Zbtb14, Zbtb42, Zbtb44, Zbtb8os, Zbtb9, Zc3h10, Zc3h12a, Zc3h4, Zc3h8, Zdhhc7, Zfp128, Zfp212, Zfp219, Zfp319,
Zfp36l2, Zfp410, Zfp524, Zfp553, Zfp574, Zfp622, Zfp628, Zfp668, Zfp672, Zfp691, Zfp787, Zfyve26, Zfyve27, Zgpat, ZNF282, ZNF623, ZNF646, Znhit2, Znhit6, Zpr1, Zscan30

Study: GSE165122
